# LJP007 HT29 24H-GDC-0068-1.11

Organism: Homo sapiens
Source: Enrichr library LINCS L1000 Chem Pert
Set type: genes differentially expressed after treatment with a drug or compound
Resource: https://clue.io/

Up-regulated or higher (68):
TRAC, SLC44A4, MAFF, MUC5B, ATP9A, TRD, CLPX, KLF5, ADGRG6, MGLL, BTN3A2, ATP2A3, TSPAN8, TRBC1, GCNT3, LGALS8, ERBB3, CD55, IL7R, DYNLT3, PTCH1, PROM1, ALDH1A1, CAVIN2, TM4SF1,
SMPDL3A, EDN1, GPR137B, TAX1BP3, GNB5, PXMP2, EDN3, EPS8, RGS1, TFF3, PSMB8, ERBB2, DUSP6, SPRY2, BACE2, FSTL1, LGALS3BP, C2CD5, FOXO4, SEL1L3, IER3, GRN, AHR, SERPINB1, PLEKHA5,
TNFSF10, MXRA7, SCNN1A, CD3D, MVP, PDZK1IP1, CST3, PEG3, PRSS23, PHACTR2, ANK3, ATP2B1, MYO6, GZMA, CAPN1, CCN1, PLAC8, KRT18

Down-regulated or lower (31):
DDIT4 APOE SLC2A5 EIF5 LMO3 SULF1 CLC RARRES1 CHI3L1 NIBAN1 G0S2 AQP9 YTHDF1 SQSTM1 ODC1 MYBPC1 PSPH OLFM1 SHB CDC42 CNN3 YKT6 RAB31 SCGB2A2 IGFBP5
ELOVL5 HILPDA POSTN RRAGD CEP15 LTF
